Organism: Homo sapiens
Source: Harmonizome dataset Carcinogenome Chemical Perturbation Carcinogenicity Signatures
Set type: small molecule perturbation
Association: gene-small molecule perturbation associations by differential expression of gene following small molecule perturbation
Measurement: gene expression by L1000 assay

Increased expression (12):
SPAG4, UBQLN2, DDX42, MAMLD1, KLHL9, HLA-DRA, HMOX1, CASP7, RANBP6, AGR2, CNRIP1, PMAIP1

Decreased expression (9):
TNIP1, AKR7A2, AKR7A3, COTL1, ITGAE, NGRN, IGFBP7, PIH1D1, CD320

Gene list: CRCGN017_MCF10A.TP53.M_24H:K04
glutaraldehyde 96.8 um perturbation at 24 h in MCF10A.TP53.M (Carcinogenome)
